# RG-108

Organism: Homo sapiens
Source: Enrichr library LINCS L1000 Chem Pert Consensus Sigs
Set type: genes differentially expressed after treatment with a drug or compound
Resource: https://maayanlab.cloud/sigcom-lincs/#/Download

Up-regulated or higher (246):
ACADM, ACO1, ACTR2, ADA, ADAMDEC1, ADARB1, ADGRA3, ADI1, APOBEC3B, ARHGAP12, ARHGDIB, ARNT2, ART3, ASPH, ATF7IP, ATP5PF, ATXN1, BANF1, BUB1, BUB1B, C1R, C1S, C7, CALM3, CALML5,
CALR, CAMK2N1, CAPN7, CAPZB, CASD1, CASP10, CASP3, CASP8, CCL2, CCL8, CCNA2, CCNE2, CD82, CD99, CDK14, CENPB, CENPU, CHEK1, CHST15, CLCA2, CLDN10, CNN3, COL5A1, COL6A1, CP,
CREB1, CRELD2, CRISP3, CSGALNACT1, CXCL1, CXCL10, CXCL11, CYP1B1, DAB2, DEFB1, DICER1, DLD, DLGAP5, DMXL2, DNAAF2, DNAJA1, DONSON, DPYD, DPYSL3, DYNLT1, E2F8, EDRF1, ELP5, EML4, EREG,
EXOC5, EXT1, F13A1, FAM3C, FBXO3, FEN1, FEZ1, FGFR3, FNBP1, FOSL1, FUCA1, G3BP1, GABRP, GALNT14, GANAB, GBP1, GBP2, GEMIN4, GLUL, GNAS, GSPT2, GTF3C2, GZMA, HES1, HHEX,
HMGA2, HMGB1, HNMT, HOMER3, HOPX, ID3, IFI16, IFRD2, IL27RA, IL32, INAVA, INPP5A, ISG20L2, ISOC2, JCHAIN, KANK2, KDELR3, KIF18B, KLHDC3, KMO, KRT15, KYNU, LRIG1, LTF, LTN1,
LUM, LYPD3, MAGED1, MAN1A2, MAP3K5, MAP7, MARCKS, MCM10, MCM2, MCM4, MCM6, MCOLN1, MEIS1, MEIS2, MKNK1, MMP7, MN1, MUC16, NLK, NNT, NOL11, NOL6, NPL, NR2F1, NR3C1,
NREP, NRP1, NT5DC2, NUSAP1, ORC1, PARP2, PAXIP1, PBX1, PCNA, PDE4B, PDGFD, PDP1, PDZK1IP1, PEA15, PI3, PIEZO1, PIP4K2B, PLAAT4, PLCL2, PLTP, PMM2, POLE2, PREPL, PRKAR2B, PRKCA,
PRKD3, PRMT1, PRPF4, PRRX1, RAB5C, RAD1, RAD23B, RAD51AP1, RARRES1, RBM38, RFTN1, RHOBTB3, RIN2, RNFT1, ROCK2, RRM2, S100A7, S100A8, S100A9, SCEL, SEC24D, SERBP1, SH3BGRL, SLC15A2, SLC19A1,
SLC2A5, SLC5A6, SLC9D1, SMAD1, SMAD3, SMC2, SNCAIP, SNRPB, SOCS5, SON, SPARC, SRSF1, SUMO3, SUV39H1, SVIL, SYNE2, TAF9B, TAGLN2, TCF4, TCFL5, TFAP2C, TGFB1, TIPARP, TLK2, TLR4,
TMEM158, TMEM165, TNFAIP2, TNFRSF1A, TNS3, TOP2A, TPM4, TRIM14, TTC3, TUBB4B, TYMS, UBE2G2, VCAM1, VTCN1, WASHC4, XPO7, ZHX2, ZNF22, ZNF512B, ZNF551, ZNF750

Down-regulated or lower (245):
ABCA3, ADGRG2, ADIRF, ADK, AGR2, AGTR1, AKR1C1, AKR1C2, AKR1C3, ALCAM, ANG, ANPEP, APOC1, APOC2, ARG2, ARHGEF2, ARL4A, ASNS, ASS1, ATF3, ATF4, AZGP1, BAMBI, BTG1, CACNA2D2,
CALCA, CAMLG, CBLB, CBS, CCNI, CD36, CD55, CDH1, CDKN1A, CEBPG, CES1, CFH, CGA, CHAC1, CLDN5, COL2A1, COX7A2, CSRP1, CTH, CXCL14, CXCL8, CYFIP2, CYP4B1, DDAH2, DDIT3,
DDIT4, DDX21, DHRS7, DNAJB2, DNAJB9, DSP, EDEM1, EDNRB, EEF1D, EIF1, EIF1AY, EIF3F, EIF4EBP1, ELOVL5, ENO2, ENPP2, ERP29, ESYT1, ETV5, EYA1, EZR, FABP4, FBP1, FBXO2, FDFT1,
FGB, FGF9, FGFR1, FGG, FGL1, FKBP1B, FKBP9, FOXD1, FOXO3, FXR1, FYN, GAB2, GADD45A, GATA3, GDF15, GLDC, GM2A, GNAI1, GPA33, GPC3, GPM6B, GPX2, HEPH, HERPUD1, HEXB,
HEY1, HMOX1, HNRNPA1, HPGD, HSPD1, HTATIP2, IER5, IFI27, IFI6, IFRD1, IGF1R, IGFBP2, INHBE, IRS2, ISG20, ITM2A, ITPR3, KIF1A, LAMP3, LAMP5, LGALS4, LMCD1, LRRFIP1, LSM5, LTA4H,
MAB21L2, MAFF, MAFG, MAOA, MAST4, MATN2, MCAM, ME1, MFAP3L, MLPH, MMP12, MT1E, MT1F, MT1G, MT1H, MT1HL1, MT1M, MT1X, MTHFD2, MUC2, MYH11, NAP1L1, NDRG1, NEBL, NEFH,
NEFM, NFIL3, NMRK1, NPDC1, NPY1R, NSG1, NTS, NUCB2, NUPR1, OPHN1, P4HTM, PCDH17, PCK2, PDLIM4, PENK, PFDN4, PGC, PHGDH, PHLDA1, PIR, PLAAT3, PMAIP1, PPBP, PRPH, PSAT1,
PTGS2, PTPRN2, RALA, RASIP1, RBM34, RBP1, RGS10, RNF128, RPS27L, RPS4Y1, RSL24D1, SARAF, SAT1, SCD, SCD5, SCG5, SEC61G, SERPINA1, SERPINI1, SHMT2, SLC20A1, SLC25A38, SLC27A2, SLC2A3, SLC3A2,
SLC67A1, SLC6A15, SLC7A11, SPINK1, SPINK4, SPINT2, SPON2, STC2, STMN2, STX1A, STXBP1, SULT1C2, SUPV3L1, SYBU, TAC1, TBCA, TCTN2, TFF1, TFF3, TGFBI, THBD, TMEM176A, TMEM204, TMEM41B, TNFRSF10B,
TNNT1, TOM1L1, TP53, TRIB3, TRIM36, TSC22D3, TSPAN13, TST, TUBB2B, UCHL1, UCP2, UGT2B28, UPP1, VEGFA, WDTC1, WIF1, WSB1, XBP1, XPOT, ZNF721
